Gene set: AC-18-DC84_10uM
Species: Homo sapiens
Database: Harmonizome dataset NIBR DRUG-seq U2OS MoA Box Gene Expression Profiles
Description: Dose=10uM, 7-Nitroindazole (Novartis, 1893)
Link: https://pubchem.ncbi.nlm.nih.gov/compound/1893
Set type: drug perturbation
Association: gene-drug perturbation associations by differential expression of gene following drug perturbation
Measurement: gene expression by RNA-seq

Increased expression (3):
- DHRS2 (dehydrogenase/reductase 2)
- CCT7 (chaperonin containing TCP1 subunit 7)
- PTGS2 (prostaglandin-endoperoxide synthase 2)

Decreased expression (3):
PPP3CA TBL3 SNX1
